Organism: Homo sapiens
Source: Harmonizome dataset NIBR DRUG-seq U2OS MoA Box Gene Expression Profiles
Set type: drug perturbation
Association: gene-drug perturbation associations by differential expression of gene following drug perturbation
Measurement: gene expression by RNA-seq

Increased expression (15):
- APRT (adenine phosphoribosyltransferase)
- TIMM8B (translocase of inner mitochondrial membrane 8 homolog B)
- RPS11 (ribosomal protein S11)
- CDC20 (cell division cycle 20)
- RPL37 (ribosomal protein L37)
- KLRC3 (killer cell lectin like receptor C3)
- RPL19 (ribosomal protein L19)
- VAPA (VAMP associated protein A)
- RPS2 (ribosomal protein S2)
- ELOB (elongin B)
- RPL32 (ribosomal protein L32)
- MZT2B (mitotic spindle organizing protein 2B)
- CUTA (cutA divalent cation tolerance homolog)
- TUBB4B (tubulin beta 4B class IVb)
- MZT2A (mitotic spindle organizing protein 2A)

Decreased expression (3):
OGA, DNASE1L1, UBE2C

Set: AA-22-SF72_1uM
Dose=1uM, Jnj-38877605, c-Met) Inhibitors;Inhibitors of Signal Transduction Pathways;HGFR (MET targeting MET (Novartis, 46911863)
Link: https://pubchem.ncbi.nlm.nih.gov/compound/46911863
